Organism: Homo sapiens
Source: CM4AI KOLF21J CRISPRi Gene Perturbation Atlas, Harmonizome

Up-regulated genes (187):
ABCA9 ABCC3 ABCG5 ACAA2 ACE2 ACOT12 ADAD1 ADRA1A AGAP2 AGR2 AHSA1 AMER2 AMN ANKRD33 ANKRD65 AQP7 AQP7B AREG ARHGAP40 ARMC12 BHLHA9 BIRC3 BLK BLVRA BNC1
BORCS6 C2CD4B CAAP1 CABCOCO1 CACNG1 CARD6 CASP8 CASQ2 CCDC9 CD48 CD53 CDH20 CDSN CELF3 CFAP144 CFAP44 CFAP45 CHRD CHRNB4 CIMAP1B CKMT2 CLDN14 CNTFR COL19A1 COXFA4L3
CPN2 CPSF4L CSF1R CST7 CTSS CTXND1 CXCL16 DAXX DEFB107B DEFB124 DNAJC5G DRC5 ETFA EVPLL FBXL8 FER FER1L6 FXYD3 GAS7 GLYAT GLYATL1B GNAT3 GNL3L GP1BB GPR141
GPR61 GPX5 GYPB H4C12 HBP1 HEPACAM2 HLA-DMB HOXB1 HPD IGSF6 ITGA8 ITIH4 ITK JCHAIN KCNE2 KCNV1 KLF1 KLK3 KLRF1 KRTAP7-1 LDHC LIPA LOC124902436 LRRC46 LRRC4C
MAGEC3 MEIKIN MINAR2 MYH3 MYO1G MYOM3 NAXE NCCRP1 NIBAN2 NT5C1B NT5DC4 OLIG1 OPN1SW OR14K1 OR3A1 OR52P1 PARP14 PATE1 PCDHGA12 PDC PGAM4 PIH1D2 PIRT PLD4 PLGLB2
PON3 PPEF2 PPP1R7 PREP PROX2 PTGER2 PTGS1 PTPRH PYDC1 RAMACL RCAN2 RDH8 RHAG RPA4 RRAD S100A5 SAP18 SCN10A SEC14L3 SFXN5 SH3BGRL3 SHISA8 SLC22A14 SLC2A12 SLC38A11
SLC3A2 SLC6A12 SMCO3 SMPD3 SNAI2 SPACA3 SPATA25 SPDYE2B SSTR3 SZRD1 TAS1R1 TBX1 TCF21 TEKT3 TEX12 TEX13B TEX53 THADA TLE3 TMED6 TMEM215 TMEM219 TMEM230 TP53INP2 TRAF3IP3
TTC23L TUBB1 UBE2L5 UTS2 VWA7 WFDC6 WHRN ZBED6 ZC3H11C ZCWPW2 ZNF726 ZP2

Silenced gene: TDRD1
